Set: BRD-K45542213_-666_HA1E_6.0_h_10.0_um
Species: Homo sapiens
Database: Harmonizome dataset LINCS L1000 CMAP Signatures of Differentially Expressed Genes for Small Molecules
Set type: small molecule perturbation
Association: gene-small molecule associations by differential expression of gene following small molecule perturbation
Measurement: gene expression by L1000 assay

Increased expression (73):
HEBP2, DCN, TBC1D9, RAPGEF5, SLC38A2, MYO1B, ARMCX1, MAP7, FBXL12, F2RL1, CALD1, RGS5, H2AC6, DSC2, AZGP1, CD24, IL13RA1, MAP3K5, CXCL11, ARG2, VTCN1, RTN1, CRABP2, DPP4, XIST,
SHB, SLCO3A1, TRIM36, EDNRA, TBPL1, S100A9, FUT1, PLAU, TCEAL2, RCBTB2, MAN1A1, AIDA, H2BC12, TDO2, CD52, BEX4, SLC2A5, CPE, DIPK1A, SCGB2A2, EGFL6, TM4SF1, FILIP1L, PERP, H2BC12L,
HLA-DQA1, RGCC, IPO13, ENPEP, PDLIM3, SDC1, PDE10A, CA2, ORC1, HLA-DQB1, SCGB1D2, CD200, H1-2, EML1, TPD52, ZNF586, CCNA1, KLK5, PELI1, CLIC4, LUM, DPYSL3, S100A8

Decreased expression (47):
- TNPO1 (transportin 1)
- DDX3Y (DEAD-box helicase 3 Y-linked)
- FKBP10 (FKBP prolyl isomerase 10)
- S100P (S100 calcium binding protein P)
- LTBP3 (latent transforming growth factor beta binding protein 3)
- UGCG (UDP-glucose ceramide glucosyltransferase)
- ATP6V0E2 (ATPase H+ transporting V0 subunit e2)
- BUD23 (BUD23 rRNA methyltransferase and ribosome maturation factor)
- FOLR1 (folate receptor alpha)
- JARID2 (jumonji and AT-rich interaction domain containing 2)
- CTSH (cathepsin H)
- STAT3 (signal transducer and activator of transcription 3)
- ABCC3 (ATP binding cassette subfamily C member 3)
- TXNIP (thioredoxin interacting protein)
- BIN1 (bridging integrator 1)
- BAD (BCL2 associated agonist of cell death)
- SLC5A6 (solute carrier family 5 member 6)
- CSNK1E (casein kinase 1 epsilon)
- ZMAT3 (zinc finger matrin-type 3)
- NR2F2 (nuclear receptor subfamily 2 group F member 2)
- ERBB2 (erb-b2 receptor tyrosine kinase 2)
- NFIB (nuclear factor I B)
- TCN1 (transcobalamin 1)
- TGFBR2 (transforming growth factor beta receptor 2)
- DKK1 (dickkopf Wnt signaling pathway inhibitor 1)
- PIK3R1 (phosphoinositide-3-kinase regulatory subunit 1)
- TXNDC9 (thioredoxin domain containing 9)
- CTTN (cortactin)
- G0S2 (G0/G1 switch 2)
- ZBTB18 (zinc finger and BTB domain containing 18)
- TENT5A (terminal nucleotidyltransferase 5A)
- RPS4Y1 (ribosomal protein S4 Y-linked 1)
- TIMP3 (TIMP metallopeptidase inhibitor 3)
- ATP6V0E1 (ATPase H+ transporting V0 subunit e1)
- CHPT1 (choline phosphotransferase 1)
- SEMA4C (semaphorin 4C)
- MLEC (malectin)
- RAMP1 (receptor activity modifying protein 1)
- ANXA5 (annexin A5)
- BST2 (bone marrow stromal cell antigen 2)
- HOXB7 (homeobox B7)
- HOXC6 (homeobox C6)
- CST3 (cystatin C)
- 1060P11.3
- IRS2 (insulin receptor substrate 2)
- CDKN2A (cyclin dependent kinase inhibitor 2A)
- PTGES (prostaglandin E synthase)
